Organism: Homo sapiens
Source: Enrichr library HDSigDB Human 2021
Set type: gene signatures collected for Huntington's disease research
Resource: https://www.hdinhd.org/

Genes (331):
USP9X, HNRNPH1, EIF6, MARK3, ATP5F1B, YWHAG, DNAJC2, HNRNPL, HSPD1, RPL5, SNCA, AKR1B1, IGHG3, U2AF2, AP1M1, VPS26B, PBRM1, KRT16, SMARCA2, ACTB, KCNJ3, NOP2, ADCY9, YWHAQ, ATP1A2,
FLOT2, PPIP5K2, SHISA6, SIPA1L3, USP9Y, JAKMIP2, PTEN, CAPZA2, PLIN5, DLG3, PGK1, THY1, DRG1, SDHA, ZNF827, ATP6V0D1, PDE8B, SNTA1, PABPC1L, NONO, KCNAB2, SFPQ, CTNNA2, CNTN1, RRBP1,
KIF17, GPRIN3, GNB2, SEPTIN2, WDR7, CORO1A, BASP1, APBB1IP, DAB2IP, PSIP1, HNRNPD, RPL27, PABPC5, ENO3, CIT, NME1, KIF4B, SRSF7, LAMA2, SLC25A22, ATP5F1A, MYO18A, IGHG4, KIF1B, SSRP1,
ARHGAP44, GABRB2, ARCN1, PRDX1, DACT3, VIM, GPD2, PABPC1, EPB41L2, BCAS1, KRT32, NME2P1, SUPT5H, HSPA8, RPL23A, TJP1, PRDX3, ATP5PB, RPSA, HMGA1, EIF5AL1, C1QB, SRSF2, FLOT1, TRIP12,
SCCPDH, SLC25A3, ENO1, FGF13, ATP1A3, SRSF6, EEF2, EXOC1, HSD17B4, ANK1, ARHGAP21, SNRPD2, MTUS2, SUPT16H, RAB23, IRS2, EPRS1, HCN1, RCC2, APBA2, MSN, GPD1L, MRAS, ARVCF, EIF5A,
RAB7A, MIF, COXFA4, KRT28, BEGAIN, PTPN11, LDHA, PFKM, PSMC1, TANC1, ARHGAP23, SPTB, UBR4, KRT72, HMGN2, LRRC7, KIF3A, ALDOA, ATP1B1, PC, RPL36AL, ALDOC, ULK1, SORBS1, EIF5A2,
DCTN1, NEMF, CCDC88A, CEP170, CFL1, RASAL2, LSG1, SNAP25, BTBD8, GPI, RAC1, GNB3, TXN, AGAP3, EIF4G1, CHMP6, YWHAZ, RAB12, MARK4, VWF, PALM2AKAP2, FMR1, SEC23A, DES, TUBB4A,
IGHG2, QARS1, GOT2, ATP6V1A, PEBP1, KRT27, YWHAB, HBB, RPL17, NPM1, LDHB, ALB, RPS3, CA2, EPS15L1, RPS5, HCN2, RPL12, SRP72, KIF1C, MARCKS, CAP1, STT3A, AMPD2, MARCKSL1,
MTCL1, ATP4A, ILDR2, NIPBL, NME2, HBA2, VDAC3, DIP2A, ANXA5, HNRNPK, ACTG1, SOD1, ALDOB, AAK1, RBMX, PDE8A, PTPRF, RALY, AP1M2, RPS20, NID1, FN1, KRT25, HP1BP3, KTN1,
TOMM5, INSRR, OPA1, CYFIP2, GPD1, G6PD, HSPA5, PKM, ATP6V1B2, CAMK2D, GLUD1, PRDX6, TLN2, CCT2, ACIN1, SYNPO, PRDX5, ATP1A1, MRPL43, NME1-NME2, TLR8, PHF3, CCT6B, KRT36, MCTP1,
COL5A2, FRG1, PCDH1, HBD, AKAP9, CKM, MPP1, CCT4, RPL26L1, GABRG2, SRGAP2, PITPNM1, ATRX, NCOR2, KIF1A, HNRNPU, CKMT2, F2, IGHG1, HBZ, GRIPAP1, KIF4A, CDK5R2, GLUD2, DEK,
INA, RPS8, TPI1, GLS, HSPA9, MDH1, CKMT1A, PDHA2, CAMSAP3, GLUL, RPS15, PRPF3, PGK2, CCT6A, AKAP5, MYBBP1A, SRP54, SYP, RPS14, FNBP1, TNR, ADD3, LDHC, MAP2K4, DOCK9,
PHLDB1, RPS18, CHERP, RAPH1, PDHA1, RPL26, ACO2, RPL36A, ARGLU1, KRT8, NUMA1, GNB1, RPSA2, ZNF777, CHD8, CKB, KRT40, RASGRF2, HBA1, KIAA1549L, EEF1D, PABPC3, PLAA, CDC42, CHD5,
KRT24, APEX1, CKMT1B, ACTC1, SMARCC2, DIP2C

Set: Up-regulated Insoluble Proteins In Cerebral Cortex Of 12 Wk R6/2 Mice PXD004973
